Gene list: CPC004 PC3 24H-irbesartan-10.0
Species: Homo sapiens
Database: Enrichr library LINCS L1000 Chem Pert
Set type: genes differentially expressed after treatment with a drug or compound
Resource: https://clue.io/

Up-regulated or higher (34):
- AFF1 (ALF transcription elongation factor 1)
- ALOX5AP (arachidonate 5-lipoxygenase activating protein)
- AP1S1 (adaptor related protein complex 1 subunit sigma 1)
- APOA1 (apolipoprotein A1)
- BAG3 (BAG cochaperone 3)
- CAPZA2 (capping actin protein of muscle Z-line subunit alpha 2)
- CCNC (cyclin C)
- CHAC1 (ChaC glutathione specific gamma-glutamylcyclotransferase 1)
- DDR1 (discoidin domain receptor tyrosine kinase 1)
- DPF2 (double PHD fingers 2)
- EPS8 (EGFR pathway substrate 8, signaling adaptor)
- HEBP1 (heme binding protein 1)
- HLTF (helicase like transcription factor)
- HUS1 (HUS1 checkpoint clamp component)
- ITGB3 (integrin subunit beta 3)
- JMJD7 (jumonji domain containing 7)
- MYO1F (myosin IF)
- NCR1 (natural cytotoxicity triggering receptor 1)
- NOLC1 (nucleolar and coiled-body phosphoprotein 1)
- NPEPL1 (aminopeptidase like 1)
- NR2F6 (nuclear receptor subfamily 2 group F member 6)
- OR10J1 (olfactory receptor family 10 subfamily J member 1)
- PDIA5 (protein disulfide isomerase family A member 5)
- PGAM1 (phosphoglycerate mutase 1)
- PLEKHH3 (pleckstrin homology, MyTH4 and FERM domain containing H3)
- PMP22 (peripheral myelin protein 22)
- PMPCA (peptidase, mitochondrial processing subunit alpha)
- PNLIPRP2 (pancreatic lipase related protein 2 (gene/pseudogene))
- POLR2I (RNA polymerase II subunit I)
- PTPRC (protein tyrosine phosphatase receptor type C)
- RARB (retinoic acid receptor beta)
- RREB1 (ras responsive element binding protein 1)
- ST3GAL6 (ST3 beta-galactoside alpha-2,3-sialyltransferase 6)
- TAPBPL (TAP binding protein like)

Down-regulated or lower (12):
- ALPL (alkaline phosphatase, biomineralization associated)
- ARHGAP33 (Rho GTPase activating protein 33)
- BCL7A (BAF chromatin remodeling complex subunit BCL7A)
- BPESC1 (blepharophimosis, epicanthus inversus and ptosis candidate 1)
- CASP6 (caspase 6)
- CLEC7A (C-type lectin domain containing 7A)
- CYP2A6 (cytochrome P450 family 2 subfamily A member 6)
- DCUN1D4 (defective in cullin neddylation 1 domain containing 4)
- DPY19L2P2 (DPY19L2 pseudogene 2)
- EIF5A (eukaryotic translation initiation factor 5A)
- RECK (reversion inducing cysteine rich protein with kazal motifs)
- REX1BD (required for excision 1-B domain containing)
